# cdkn1b 00000000 mouse embryonic fibroblast mef lof mouse gpl6246 gse27672

Organism: Mus musculus
Source: Enrichr library TF-LOF Expression from GEO
Set type: genes differentially expressed after knockdown, knockout, mutation or overexpression of the named gene
Resource: http://www.ncbi.nlm.nih.gov/geo/

Up-regulated or higher (273):
Sphk1 Synrg Slit2 Tes Camk2n1 Adm Pmvk Tead2 Cyp2s1 Ank3 Il4ra Endov Lrp3 Dsel Ebf4 Aox3 Tom1l1 Commd10 Kctd2 Thsd4 Acss2 Cacnb3 Mboat7 Lhx9 Ece2
Nprl3 Cxcl16 Sh3kbp1 BC046404 Dip2c Fads3 Appl1 Ptgs2 Lpar4 Col18a1 Tmem119 Ssh2 Spry2 Tprn Gopc Cdc42ep4 Tanc2 Adgra2 St6galnac4 Tspan9 Dtx4 Zfp334 Klhdc8a Nfkbia Emilin2
Rnf24 Slc16a7 Fnbp1l Cygb Rdh11 Cd34 Ptges Zeb2os Rad50 Ptprj Tnfaip2 Fzd4 Rars2 Olfml1 Dclk1 Cd248 Gnb4 Cideb Fah Tbc1d9 Rnf122 Hmga2 Serinc2 Dusp18 Adamts9
Crip1 Kif1a Thoc2l Styxl2 Anapc11 Ace Neto2 Tnfrsf21 Stat2 Eno2 Stard5 Tgfb1 Flt4 Lbp Aqp1 Adam33 Apod Dnajc15 Podn Syt16 Gstt1 Jazf1 Fgf2 Defb48 Gm3579
Efhc1 Plscr1 Racgap1 Zfp385a Snhg16 Srgn Rabl2 Nrep Prss55 Map2 Dchs1 Bco1 Shld1 Adcy4 Apbb1ip Mgst3 Scn1b Gm8615 Mtmr11 Tmem207 Sik1 Foxf2 S1pr3 Hcn1 Stom
Hacd1 E2f1 Dnaaf9 Cd38 Cacnb2 Tnfaip6 Ahr Mafg Sypl1 Tfap2a Gm2663 Pir BC030336 Kif26b Rspo1 Cemip Clcn6 Prr16 P2ry2 Cyp7b1 Rfx6 Il13ra1 Hmga1b Tap2 Rnase4
Arhgap10 C4a Iah1 Abca5 Plin4 Olfr242 Prrg1 Tspo Snhg1 St3gal1 Pear1 2610005L07Rik Orai2 Notum Plcb4 Foxb2 C1qtnf1 Sned1 Zfp30 Sh3d19 Tmem164 Net1 Icam1 Ids Cybrd1
Osr2 Nup85 Stxbp4 Dtx1 Or5p54 Dram1 Pcdh7 Abca9 Cacna1c Nup93 Six4 Chst2 Dio2 LOC637553 Ncaph2 Tshz3 Wnt16 Iqgap2 Pusl1 Eng Slc25a41 Ak5 Ndnf Col17a1 Cdc25b
Ttl Scyl3 Il1rl1 Cers4 Dennd4b 4831426I19RIK Sucla2 Fmo3 Vasn Prkn Pax8 Tbx18 Eln Osbpl1a BC067074 Cep120 Prrt2 Cdca7 Pcp4 Dera Olfm2 Slco3a1 Cyp2d22 Pcdh12 Zdhhc18
Tm7sf2 Adam23 Synj2 Lrrc17 Cacna2d1 Cemip2 Ndrg2 Igf2bp2 Ptpn13 Tamalin Zfp747 Cercam Ngf Lrp12 Sprr2k Atad2 Cd59b Pank3 Cachd1 Tusc3 Lpar1 Zfp513 Tmem53 BC051628 Glod4
Etv1 Nol3 Glis1 Nsg1 Serping1 Slc29a1 Fblim1 Inhba Fgf10 Dse Cpxm1 Tle4 Rnd2 Cog5 Sec61a2 Dock4 Nr2f2 Adamts2 Clec3a Tcp11l1 Aldh6a1 Dhdds Hmcn1

Down-regulated or lower (254):
Cidea, Dynlt3, Grtp1, Naf1, Sema3f, Arl4d, Chst11, Epas1, Card19, Hivep2, Clcn5, Zhx2, Cav3, Agfg2, Gpsm2, Serf1, Slc15a4, Bcs1l, Crtac1, Wdr43, Ccdc180, Wwp2, Pax9, Gnpat, Pak1,
Atp10a, Mpdz, Pbxip1, Stxbp2, B3gnt2, Cavin2, Gpr17, Tspan5, Gnl3, Spryd4, Fzd6, Ttc39b, Smu1, Bcat1, Zfp638, Nagk, Mrpl50, Spata6, Gfra1, Pygo1, Ect2l, Toe1, Polr3c, Adhfe1, Smarca5-ps,
Mark2, Pccb, Scara3, Tpd52, Slc38a4, Itpr1, Stard13, Atpaf1, Rps21, Kat6b, Zfp771, Or8k41, Tubb2a, Tlcd1, Fam13c, Mrpl37, Klf12, Prps2, Baiap2l1, Plce1, Cfap119, Mamld1, Chodl, Rabgef1, Virma,
Dock6, Pde5a, Phgdh, Unc45a, Optn, Phyh, Atp8a2, Chd1, Nek8, Dcbld2, Hid1, Gadd45b, Nmd3, Sfxn2, Rbm45, Tmem106c, Selenos, Fbxl2, Ramacl, Tarbp2, Cdh13, LOC637553, Pfkl, Etfa, Dhx37,
Dlc1, Ptger4, Lmcd1, Dhrs9, Zfp462, Mcam, 4930523C07Rik, Fxyd6, Ppm1g, Mtf1, Enpp4, Or2z2, Wdr74, Pold4, Fhl2, Ralb, Foxp4, Clmn, Lyve1, Sox6, Cldn34c3, Fzd9, Pomgnt2, Bmal2, Gata6,
Ralgapa1, Akr1b10, Ebf3, Slc25a45, Rpl23a, Gpr137b-ps, Wars2, Ahsg, Atg10, Bcat2, Csrnp1, Cdc42ep2, Yipf6, Cdc42se1, Prpf4, Kirrel3, Zxdc, Vcf2, Rps23, Gadd45g, Ajuba, Tsr1, Xkr5, Gramd4, Bcl2l13,
S1pr1, Cdkl5, Snrpd1, Arhgef18, Dvl1, Znrf2, Rgp1, Plcg2, Specc1, Mab21l2, Hax1, Tmem185b, Crygs, Isg20l2, Cobll1, Leprot, Tmt1a3, Hsd17b8, Kars1, Rps8, Dennd3, Aph1b, Sorbs2, Tubb2a-ps2, Eif3j2,
Prex2, Man1a, Selenbp2, Slc7a15, Gpbp1l1, Nol8, Zdhhc12, Mgmt, Foxp2, Klf4, Lin52, Zfp618, Acot7, Plpp7, Carf, Rps2, F830115B05Rik, Veph1, Fads1, Arhgef28, Tars3, Nkx3-2, Tmem234, Serpinb9, Elf4,
Hoxa7, Drap1, Prkg1, Plekho2, Lman2l, Fbxw9, Rnf39, Adamtsl4, 1700088E04Rik, Abcb7, Mrpl30, Elof1, Tbce, Sts, Terf2, Sema3e, Acd, Ercc6, Nop14, Hint3, Ppa1, P3h1, Rhbdd1, Dock9, Mirg,
Tnfrsf11b, Rassf9, Ints8, Dnah6, Arfgef2, Msrb1, Tubgcp3, Loxl4, Gm5878, Trpv4, Rab11fip5, Nherf1, Zgpat, Deaf1, Dcaf10, Defb51, Stard9, Prmt3, Tbl2, Gpc1, 2900026A02Rik, Cytl1, Gatd3a, Erfe, Ifrd2,
Jund, Gorasp1, Fgd6, 1700084J12Rik

Study: GSE27672
